C1QA
Homo sapiens, Harmonizome dataset LINCS L1000 CMAP CRISPR Knockout Consensus Signatures

complement component 1, q subcomponent, A chain. This gene encodes a major constituent of the human complement subcomponent C1q. C1q associates with C1r and C1s in order to yield the first component of the serum complement system. Deficiency of C1q has been associated with lupus erythematosus and glomerulonephritis. C1q is composed of 18 polypeptide chains: six A-chains, six B-chains, and six C-chains. Each chain contains a collagen-like region located near the N terminus and a C-terminal globular region. The A-, B-, and C-chains are arranged in the order A-C-B on chromosome 1. This gene encodes the A-chain polypeptide of human complement subcomponent C1q. [provided by RefSeq, Jul 2008] (NCBI Entrez Gene Database, 712)

Link: https://ncbi.nlm.nih.gov/gene/712
Set type: gene perturbation
Association: gene-gene associations by differential expression of gene A following perturbation of gene B
Measurement: gene expression by L1000 assay

Increased expression (250):
CA2 DNAJA3 TXLNA BEX1 MEN1 FABP5 CD40 EGR2 TCTA EEF1A2 EDN3 PCDH9 SCGB2A2 MT1E EGR1 EIF5A HEY1 GABRP WEE1 KRT5 SLC16A1 KRT14 CNN3 CXCL12 RGS4
SCGB1D2 GPM6B RBBP4 MARCKSL1 EIF2S3 LCP1 FRZB MYBL1 DLK1 VAMP1 GJA1 ACTB LMO2 SLC30A1 CRABP1 WASHC4 GOLGA8H CCNA2 XPO7 PLK1 SLC2A5 S100B NETO2 MYBPC1 SLC26A3
CDC20 PADI2 MCL1 FCGBP RET SLC35G2 EDNRB MT1F VCL IFIT3 FABP4 SIRT3 FSTL1 SCGB2A1 SLC20A1 ADH1B PRDX2 STMN2 ARNT2 CLDND1 FABP7 KCTD9 SNAP25 GAP43 CX3CR1
GRIA2 IL13RA2 GATM SLC5A6 NLRP2 STK17A HSD17B2 CEACAM7 CANX SPRED2 EGR3 NTRK2 PMP2 CAV1 PDGFD TYMS TFAP2C CLCA4 PTPRN2 TMED5 HOPX ANPEP ABCA8 MS4A12 FGF1
SCRG1 DCTN4 PPIP5K2 JCHAIN CEP170 PRKD3 GAL AQP1 CXCL14 ZG16 CASP2 SLC25A37 IMPA1 RCAN1 PDE4B MT1X SPRY2 APLP2 KCNJ16 RSAD2 TTYH1 COG7 ADM CDC42EP4 A2M
CD53 PTPRZ1 TSPAN5 NID1 IL1RAP TRIM9 ADH5 MT2A ASAP1 TOX SERPINA1 CD200 HHEX SLC26A2 SPINK2 GPA33 PLS3 ADO DDX21 PLAGL1 MAT2A RSRP1 FUBP1 GUSBP3 TNC
ID4 TLE4 MCM4 MT1H ERAP1 HSPA13 RBBP8 PCLAF S100A10 POU2AF1 GOLGA8A GOLM1 SFRP1 EMP1 SKP2 MSN ADIRF SCN3A GCG CHI3L1 COL6A1 TSPAN7 PDIA3 TCF7L2 KRT15
PHLDA1 SLC25A15 ATP1A2 IVNS1ABP RRAS2 PNMA2 PNISR ITGA6 BAALC MYO1B SLC35A5 ARID4A CTNNA2 HDAC1 PTCH1 OGT METRN SUB1 RCN2 TRIB2 TPBG OAT TMEM158 KCNQ2 HAND2-AS1
PKN2 MSX1 PRPH PSAT1 MKNK2 PLPP3 IER2 FHL1 TIMP3 CDKN2A HAPLN1 RHOBTB3 CHI3L2 GBP1 ITIH5 ZFP36L2 PCSK1 SOX10 RNF14 SLC39A14 ZNF83 E2F5 UQCRC2 SYNM SEZ6L2
SPINK5 ZNF652 PLP1 WDR43 EIF2S1 CA4 CDK2 SYT1 MBOAT7 MBOAT2 ID3 GTF2H2B MT1G ZNF512B GNAS COL6A2 YWHAH RBM22 PRKDC SCG5 GRB7 LY6E DYNLL1 MIA GNE

Decreased expression (250):
NUDT9, CCL20, CD9, BMP4, GPX2, LCN2, ALDH2, KYNU, PCP4, AKR1C2, AGR2, MYO6, TNFSF13, HSPB1, LTBP2, EPHX1, BPHL, SLC44A4, AKR1C1, CYP1B1, NQO2, MSRB2, BIK, FIS1, FBN2,
IGFBP2, FBP1, DACH1, CST3, GPX3, SERPINB6, CLU, LOXL1, SYNE1, CCNI, FAM114A1, MSRB1, SLC7A8, ACAT2, POMZP3, PIR, AKR1C3, CYBB, NBL1, CYP4F3, TGM2, EPCAM, CFB, ELF3, TDO2,
TCIM, FLOT1, TOX3, SLC1A1, PLBD1, ALDH1A1, PLA1A, MBL2, NDRG1, NUPR1, PTGS2, MAST4, RORA, CITED2, ALDH3A2, PERP, CXCL1, G6PD, CST7, STAP2, CD4, ALDH3A1, CRISP3, ERBB4, RBPJ,
QPCT, SEC31A, KRT18, ZMIZ2, FTH1, SLC3A1, YME1L1, DES, RERE, CYB5A, CALB1, MYCL, DDIT4, KDELR3, GATA6, DEPTOR, VCAM1, MAP7, SULT1A1, GADD45G, CFP, CHIC2, GCLC, ENC1, SEC13,
SLC47A1, TMEM14B, IPCEF1, AKR1B10, SEMA3C, ABCF1, VPS51, DEPP1, ADSL, GADD45GIP1, NDUFS8, SORT1, GALE, CHST1, DAPK1, KLK11, CPVL, PMEPA1, STXBP2, MGP, FRY, MICU2, CSTB, S100A8, IL1R1,
EIF3L, RNF167, FILIP1L, S100A11, MAGED1, DNAJB2, MYB, NAXD, BASP1, MLF1, RDH11, WDR7, FCER1G, ST3GAL5, PRG2, CHN2, KDM5D, SND1, RNF43, BGN, FAM50A, CYP4B1, GRB14, CUX1, GNA11,
MVP, ATP6AP1, FRMD4B, AUTS2, FAM13A, TBC1D8, RABAC1, VNN1, BCAT2, GRINA, TNK2, ADGRF5, NEU1, INTS6, NAGK, OARD1, USP48, TLN1, TYMP, PCGF2, TULP4, TECR, RRAGD, ME1, SCNN1A,
CD55, EDF1, P4HTM, PPP1R14B, SLC7A7, ZGPAT, C2, CXCL5, SYNGR2, ABCG1, RNF5, FLRT3, TSPAN8, DCXR, HECA, YIF1A, REPS2, MS4A6A, ALOX5AP, WNT5B, TBC1D16, NOX4, ITGA2B, HEBP2, ACP3,
LTA4H, VSIG4, CRYL1, SAMHD1, KLK2, WFDC2, CAMKK2, PKM, HDDC2, TPCN1, RAB15, GPRC5C, TNIP1, ODC1, MYO5C, CTSH, SPINT2, MNAT1, ABCC4, CXCL3, GFUS, SEC16A, CEACAM6, FOLR1, GPRC5A,
RANGAP1, ANXA3, HDGF, FGGY, NUMA1, IL7R, FPR1, LYZ, FOLH1B, BAG6, ATXN1, RPS6KC1, CD163, HDLBP, FCN1, LIMCH1, SEM1, CHMP4A, CSF2RB, SNHG32, IGFBP1, ARL6IP5, YBX3, CDH6, CRLF1
